enilconazole
Homo sapiens, Harmonizome dataset LINCS L1000 CMAP Chemical Perturbation Consensus Signatures

A racemate comprising equimolar amounts of (R)- and (S)-enilconazole. A fungicide used to control a wide range of fungi including Tilletia and Helminthosporium spp. on fruit, vegetables and ornamentals. It is also used in veterinary medicine as a topical antimycotic. (Chemical Entities of Biological Interest Ontology, CHEBI_81927)

Set type: small molecule perturbation
Association: gene-small molecule associations by differential expression of gene following small molecule perturbation
Measurement: gene expression by L1000 assay

Increased expression (2):
HMG20B ZNF132

Decreased expression (2):
NR3C1, ID4
